# LJP007 A375 24H-PD-0325901-0.37

Organism: Homo sapiens
Source: Enrichr library LINCS L1000 Chem Pert
Set type: genes differentially expressed after treatment with a drug or compound
Resource: https://clue.io/

Up-regulated or higher (175):
PIR, HP, RAMP1, BTBD3, MTSS1, CCNG2, IGFBP5, NHERF1, F13A1, PLAGL1, TST, SYT11, DST, GREB1, UBA7, YPEL5, LRRC17, TM7SF2, DDR2, TGM1, ERBB3, AHNAK, TAX1BP1, COL1A1, GAS1,
FXYD3, ITM2C, PRAF2, ALDH1A1, CHAC1, ADD3, GPM6B, KRT13, NPTX2, SLC35E3, PDCD4, DES, CNN1, TF, RASGRP1, EGFL6, IRF9, TKTL1, GABARAP, SLC6A8, FBLN1, NIPSNAP1, CAP2, SNCAIP, FOSL2,
DAPK1, MEIS1, SCRG1, WIPI1, SMARCD3, AHNAK2, MMP11, TMEM35A, ACTG2, PRAME, RRP12, MATN2, JUP, MAF, ZSCAN18, NEU1, SERPINB9, FGFR3, RGCC, SERPINA5, KAZN, VPS28, PTN, WDTC1, SPAG4,
C1R, MVP, CPM, MAGED1, MTMR11, COLEC12, YBX3, TSPAN31, EFNA1, NEAT1, REEP1, CDH11, BEX4, NUPR1, H1-2, HCFC1R1, PDGFC, MAN2A1, MAP1B, TMOD1, EYA2, TMEM255A, DUSP1, EDNRA, LMOD1,
PBX1, CLCA4, ORAI3, FOXO4, COL21A1, MAPT, SCNN1A, H2BC12, WNT4, MXRA5, LTBP1, ARHGEF3, FGG, MAGED2, COL4A5, ATP1B1, SULT1A1, SRGAP3, CCND2, OSR2, PEG3, KRT19, SHC1, ALDH6A1, BEX1,
H2BC5, PCCB, TUBA1A, SELENOP, NCAM1, OLFM4, GBP2, FDXR, MEF2C, CKB, ACKR3, CLEC11A, MYLK, XIST, GOLGA8B, IFITM1, NSG1, SPINK1, TSPAN7, CITED2, H2AC6, HLA-E, TMT1A, CYP11A1, MS4A4A,
HSPB3, SEMA3B, NPIPB3, ST6GALNAC2, GSTA4, ERBB2, ID4, C3, SOX2, IDH1, ATF3, COL11A1, RETREG1, PYGL, ATP2B4, CRYAB, SSPN, SPON2, DECR1, PMP2, DHRS1, C14orf132, SLC2A10, PLSCR3, PBXIP1

Down-regulated or lower (120):
HSP90AA1, TCTN1, MTHFD2, HPRT1, ANXA3, SUV39H1, DUSP4, UTP18, HSPA8, CCNA2, USP1, IER3, S100A9, IGHM, CXCL1, PAICS, MCM4, MAFF, DTL, TFRC, PBK, MAD2L1, ITGB5, CDC6, FN1,
LPL, PTPRCAP, HMGA2, DUSP6, TYMS, TCL1A, TMPO, LTF, FABP5, IQGAP1, TAF9, MICAL2, AZGP1, KLK5, UBE2C, EPHA2, FOSL1, KRT18, SHB, EIF4EBP1, TFAP2B, CHORDC1, SEPHS1, NOP16, POLR1G,
POLE2, GINS2, RFC3, TNFRSF11B, MCM10, HSPH1, DSCC1, KRT7, TMEM70, CCDC86, MCUR1, HES1, ECT2, SMURF2, CD36, CYP1B1, FKBP11, SERBP1, YWHAH, PFKP, HMGB1, TM4SF1, RRM2, PNP, BAG3,
MYO1B, SLC20A1, TLR4, EIF5A, TSR1, DNAJB6, HSPA14, FCN1, SNRPB, GTPBP4, DEK, COL4A2, PLAUR, CDC25A, NOLC1, SYNCRIP, PHLDA2, UGCG, TRIP13, ALDH1A3, BIRC5, CAMP, MOK, ZNF589, EFHD2,
CDK1, SPRY2, MELK, SRSF7, ADGRL2, APOC1, CD79A, FEN1, CEMIP2, GAL, CCND1, EIF4G1, SMCO4, MMP9, SLC43A3, RCC1, LMNB2, NFIB, SLC5A6, CD24
